Organism: Homo sapiens
Source: Harmonizome dataset Tahoe Therapeutics Tahoe 100M Perturbation Atlas
Set type: drug perturbation
Association: gene-drug perturbation associations by differential expression of gene following drug perturbation
Measurement: gene expression by RNA-seq

Increased expression (100):
- FTH1 (ferritin heavy chain 1)
- IGFBP3 (insulin like growth factor binding protein 3)
- EEF2 (eukaryotic translation elongation factor 2)
- HSP90B1 (heat shock protein 90 beta family member 1)
- VEGFA (vascular endothelial growth factor A)
- LDHA (lactate dehydrogenase A)
- RPS4X (ribosomal protein S4 X-linked)
- LOC112694756 (uncharaterized LOC112694756)
- HSP90AB1 (heat shock protein 90 alpha family class B member 1)
- ERO1A (endoplasmic reticulum oxidoreductase 1 alpha)
- NDRG1 (N-myc downstream regulated 1)
- VIM (vimentin)
- PLIN2 (perilipin 2)
- P4HB (prolyl 4-hydroxylase subunit beta)
- PKM (pyruvate kinase M1/2)
- ANXA1 (annexin A1)
- CITED2 (Cbp/p300 interacting transactivator with ED-rich tail 2)
- TSC22D2 (TSC22 domain family member 2)
- C3 (complement C3)
- P4HA1 (prolyl 4-hydroxylase subunit alpha 1)
- ENO1 (enolase 1)
- SLC2A1 (solute carrier family 2 member 1)
- ITPR3 (inositol 1,4,5-trisphosphate receptor type 3)
- PLOD2 (procollagen-lysine,2-oxoglutarate 5-dioxygenase 2)
- COL5A1 (collagen type V alpha 1 chain)
- DDIT4 (DNA damage inducible transcript 4)
- RBPJ (recombination signal binding protein for immunoglobulin kappa J region)
- CANX (calnexin)
- PPP1R15A (protein phosphatase 1 regulatory subunit 15A)
- JUN (Jun proto-oncogene, AP-1 transcription factor subunit)
- BNIP3 (BCL2 interacting protein 3)
- MATR3 (matrin 3)
- PHLDA1 (pleckstrin homology like domain family A member 1)
- PGK1 (phosphoglycerate kinase 1)
- FOS (Fos proto-oncogene, AP-1 transcription factor subunit)
- MXI1 (MAX interactor 1, dimerization protein)
- YBX1 (Y-box binding protein 1)
- CEP250 (centrosomal protein 250)
- RPL3 (ribosomal protein L3)
- APLP2 (amyloid beta precursor like protein 2)
- HNRNPA1 (heterogeneous nuclear ribonucleoprotein A1)
- EFNA5 (ephrin A5)
- HLA-C (major histocompatibility complex, class I, C)
- TNFAIP3 (TNF alpha induced protein 3)
- EGLN1 (egl-9 family hypoxia inducible factor 1)
- EEF1A1 (eukaryotic translation elongation factor 1 alpha 1)
- UBE2O (ubiquitin conjugating enzyme E2 O)
- BTG1 (BTG anti-proliferation factor 1)
- GADD45B (growth arrest and DNA damage inducible beta)
- APP (amyloid beta precursor protein)
- PAG1 (phosphoprotein membrane anchor with glycosphingolipid microdomains 1)
- LMAN1 (lectin, mannose binding 1)
- LOX (lysyl oxidase)
- LGALS3BP (galectin 3 binding protein)
- CDH13 (cadherin 13)
- KCNMA1 (potassium calcium-activated channel subfamily M alpha 1)
- ZNF292 (zinc finger protein 292)
- RAD23B (RAD23 nucleotide excision repair protein B)
- PPP1R18 (protein phosphatase 1 regulatory subunit 18)
- BHLHE40 (basic helix-loop-helix family member e40)
- SLC2A3 (solute carrier family 2 member 3)
- ITGA5 (integrin subunit alpha 5)
- PABPC1 (poly(A) binding protein cytoplasmic 1)
- BACE2 (beta-secretase 2)
- STC2 (stanniocalcin 2)
- EIF4H (eukaryotic translation initiation factor 4H)
- HELZ (helicase with zinc finger)
- RBCK1 (RANBP2-type and C3HC4-type zinc finger containing 1)
- ZFP36L1 (ZFP36 like 1 zinc finger CCCH-type)
- HILPDA (hypoxia inducible lipid droplet associated)
- USP37 (ubiquitin specific peptidase 37)
- MMP2 (matrix metallopeptidase 2)
- DEPP1 (DEPP autophagy regulator 1)
- SERPINE1 (serpin family E member 1)
- UGCG (UDP-glucose ceramide glucosyltransferase)
- FOSB (FosB proto-oncogene, AP-1 transcription factor subunit)
- SCD (stearoyl-CoA desaturase)
- FAM13A (family with sequence similarity 13 member A)
- HOOK2 (hook microtubule tethering protein 2)
- SMG1 (SMG1 nonsense mediated mRNA decay associated PI3K related kinase)
- MAP3K5 (mitogen-activated protein kinase kinase kinase 5)
- UBA6 (ubiquitin like modifier activating enzyme 6)
- SLCO4A1 (solute carrier organic anion transporter family member 4A1)
- KDM3A (lysine demethylase 3A)
- FAM162A (family with sequence similarity 162 member A)
- HLA-E (major histocompatibility complex, class I, E)
- CD46 (CD46 molecule)
- EEF1G (eukaryotic translation elongation factor 1 gamma)
- C1D (C1D nuclear receptor corepressor)
- SF3B1 (splicing factor 3b subunit 1)
- ATXN2L (ataxin 2 like)
- LOC102724023 (glutamine amidotransferase class 1 domain containing 3B)
- MMP12 (matrix metallopeptidase 12)
- PPIL4 (peptidylprolyl isomerase like 4)
- RPS3 (ribosomal protein S3)
- GDF15 (growth differentiation factor 15)
- NGLY1 (N-glycanase 1)
- PPP1CB (protein phosphatase 1 catalytic subunit beta)
- SPOCK1 (SPARC (osteonectin), cwcv and kazal like domains proteoglycan 1)
- TTC3 (tetratricopeptide repeat domain 3)

Decreased expression (100):
FRMD4A DCBLD2 VCL NAMPT SOD2 GAPDH FNDC3B STAT1 BICC1 DST KYNU ITGB1 EXT1 CD44 TFPI TRIO TMSB10 ELL2 HIF1A MT2A HNRNPA2B1 PHLDB2 IQCJ-SCHIP1 IER3 NABP1
SPAG9 SPARC IFIT3 HLA-B PDE10A PTMA TPT1 RPS24 RIGI LAMP2 NAV1 ZSWIM6 GLIS3 CLTC RPS2 SMURF2 RTN4 IGFBP7 PSD3 PARP14 ZFAND3 FRMD5 DUSP5 UBC PALLD
SBF2 MYOF JMJD1C MARCKS OSMR CLIC4 THBS1 TOP2A VMP1 ATRX CTNNB1 MKI67 SLC38A2 ABCA1 ANKRD12 COL1A1 NAV2 BCAR3 TRIP12 BIRC2 FBXO11 SYAP1 NUCKS1 RPS8 PTPRK
FMN1 SMYD3 CENPF PLPP6 CDCP1 CALM2 RPL19 NF1 RBM39 ZNFX1 TGFBI RPL32 CD59 PTPN1 MAPK8 MAML2 PLSCR1 PITPNC1 GFPT2 NFE2L2 FNIP1 RPS6 RPLP2 HMGA2 TNIP1

Gene set: Radotinib_SNU-423
Radotinib perturbation in SNU-423 cell line (Tahoe Therapeutics)
